Organism: Homo sapiens
Source: Harmonizome dataset DeepCoverMOA Drug Mechanisms of Action
Set type: drug perturbation
Association: gene-small molecule associations by differential expression of gene following small molecule perturbation
Measurement: protein expression by mass spectrometry

High expression (100):
ITGA1, KLHL23, TPM4, PPHLN1, SUMO2, IRX4, TTLL4, HINFP, PRKAB2, DYNLL1, B2M, RPL26, TJP3, ATP5PB, YWHAG, TRAPPC6B, DNAJA1, GAPDH, TRIM28, TBL1XR1, RPL31, ZSCAN5A, CWC15, EIF5A, FBRS,
PKM, CDC42, TPM3, MBP, GMCL1, PFN1, PTMA, FSCN1, TENT5A, COPRS, MYL3, MRC2, HSPA8, JPT1, NME2, NFKBIE, PICK1, VMP1, LSM5, RPL18A, PROSER2, NAP1L4, PA2G4, HMGB2, SS18L1,
BUD31, SPC24, SKA3, SCAF4, BTBD8, SFI1, RPL13A, BLOC1S4, ANKRD10, LGALSL, LASP1, RNASEH2C, LNX2, ENC1, RPS16, ACTBL2, RPL10A, DDX1, RPS17, CYBRD1, PRMT2IP, SUMO1, RBX1, SLC19A2, MYH9,
FMNL1, TEN1, TRIB3, KLK6, UBE2G2, RCN2, GATC, FKBP1A, TSC22D1, RAB10, UBE2B, ZNF584, RBAK, GATD1, MIEN1, CRCP, TYW2, ESAM, POLR2I, SKIL, B3GALNT1, GEMIN2, MIIP, MED16, GIGYF2

Low expression (100):
- RAB19 (RAB19, member RAS oncogene family)
- MKRN4P (makorin ring finger protein 4, pseudogene)
- TMEM222 (transmembrane protein 222)
- H2AC18 (H2A clustered histone 18)
- FTL (ferritin light chain)
- MAGEA2 (MAGE family member A2)
- LYST (lysosomal trafficking regulator)
- FURIN (furin, paired basic amino acid cleaving enzyme)
- AZGP1 (alpha-2-glycoprotein 1, zinc-binding)
- PIP (prolactin induced protein)
- MERTK (MER proto-oncogene, tyrosine kinase)
- NEU3 (neuraminidase 3)
- NRXN3 (neurexin 3)
- CARD8 (caspase recruitment domain family member 8)
- KALRN (kalirin RhoGEF kinase)
- NAP1L1 (nucleosome assembly protein 1 like 1)
- FANCF (FA complementation group F)
- TDRD9 (tudor domain containing 9)
- F2R (coagulation factor II thrombin receptor)
- TMEM219 (transmembrane protein 219)
- CCDC158 (coiled-coil domain containing 158)
- MYT1 (myelin transcription factor 1)
- CABLES1 (Cdk5 and Abl enzyme substrate 1)
- CPLANE1 (ciliogenesis and planar polarity effector complex subunit 1)
- SPAG17 (sperm associated antigen 17)
- SLC26A6 (solute carrier family 26 member 6)
- TGFBR1 (transforming growth factor beta receptor 1)
- ANKRD18B (ankyrin repeat domain 18B)
- SLC39A8 (solute carrier family 39 member 8)
- TM7SF2 (transmembrane 7 superfamily member 2)
- CYP4V2 (cytochrome P450 family 4 subfamily V member 2)
- ARHGEF40 (Rho guanine nucleotide exchange factor 40)
- TRHDE (thyrotropin releasing hormone degrading enzyme)
- KIF21B (kinesin family member 21B)
- HERPUD1 (homocysteine inducible ER protein with ubiquitin like domain 1)
- KDELR1 (KDEL endoplasmic reticulum protein retention receptor 1)
- LYSMD2 (LysM domain containing 2)
- HYKK (hydroxylysine kinase)
- CENPT (centromere protein T)
- TSPYL4 (TSPY like 4)
- PAH (phenylalanine hydroxylase)
- DNAH1 (dynein axonemal heavy chain 1)
- MEST (mesoderm specific transcript)
- RAB36 (RAB36, member RAS oncogene family)
- DSCAML1 (DS cell adhesion molecule like 1)
- PDE2A (phosphodiesterase 2A)
- ZDHHC2 (zDHHC palmitoyltransferase 2)
- IER3IP1 (immediate early response 3 interacting protein 1)
- ABHD2 (abhydrolase domain containing 2, acylglycerol lipase)
- CRAMP1 (cramped chromatin regulator 1)
- SGCE (sarcoglycan epsilon)
- RAD51D (RAD51 paralog D)
- TSPAN9 (tetraspanin 9)
- COL1A2 (collagen type I alpha 2 chain)
- QSOX1 (quiescin sulfhydryl oxidase 1)
- KLHL2 (kelch like family member 2)
- WARS2 (tryptophanyl tRNA synthetase 2, mitochondrial)
- FGFR4 (fibroblast growth factor receptor 4)
- PTPRB (protein tyrosine phosphatase receptor type B)
- WWOX (WW domain containing oxidoreductase)
- DYNLT3 (dynein light chain Tctex-type 3)
- PDE9A (phosphodiesterase 9A)
- EPHX4 (epoxide hydrolase 4)
- FLNA (filamin A)
- CCND3 (cyclin D3)
- GRAMD4 (GRAM domain containing 4)
- TFPT (TCF3 fusion partner)
- PCSK6 (proprotein convertase subtilisin/kexin type 6)
- CRPPA (CDP-L-ribitol pyrophosphorylase A)
- SLC38A12 (solute carrier family 38 member 12)
- ELK4 (ETS transcription factor ELK4)
- CXXC5 (CXXC finger protein 5)
- CCDC167 (coiled-coil domain containing 167)
- CES2 (carboxylesterase 2)
- MT-ND5 (mitochondrially encoded NADH dehydrogenase 5)
- IGF1R (insulin like growth factor 1 receptor)
- ZNF611 (zinc finger protein 611)
- PCSK5 (proprotein convertase subtilisin/kexin type 5)
- SAXO6 (stabilizer of axonemal microtubules 6)
- HM13 (histocompatibility minor 13)
- GNPTG (N-acetylglucosamine-1-phosphate transferase subunit gamma)
- VMA21 (vacuolar ATPase assembly factor VMA21)
- TCP11L1 (t-complex 11 like 1)
- BAK1 (BCL2 antagonist/killer 1)
- KLF5 (KLF transcription factor 5)
- MYRF (myelin regulatory factor)
- NR4A2 (nuclear receptor subfamily 4 group A member 2)
- TMEM160 (transmembrane protein 160)
- TP53 (tumor protein p53)
- PARL (presenilin associated rhomboid like)
- MATR3 (matrin 3)
- MT-CO1 (mitochondrially encoded cytochrome c oxidase I)
- ELK1 (ETS transcription factor ELK1)
- TMEM161B (transmembrane protein 161B)
- SLC35B1 (solute carrier family 35 member B1)
- EPHB3 (EPH receptor B3)
- ETV5 (ETS variant transcription factor 5)
- PHF1 (PHD finger protein 1)
- EPDR1 (ependymin related 1)
- ATP6V0C (ATPase H+ transporting V0 subunit c)

Gene set: Migalastat
Link: https://pubchem.ncbi.nlm.nih.gov/compound/176077
